Organism: Homo sapiens
Source: Harmonizome dataset Tahoe Therapeutics Tahoe 100M Perturbation Atlas
Set type: drug perturbation
Association: gene-drug perturbation associations by differential expression of gene following drug perturbation
Measurement: gene expression by RNA-seq

Increased expression (100):
- VCL (vinculin)
- TLE4 (TLE family member 4, transcriptional corepressor)
- FMN1 (formin 1)
- MEIS2 (Meis homeobox 2)
- ZSWIM6 (zinc finger SWIM-type containing 6)
- VMP1 (vacuole membrane protein 1)
- LGR5 (leucine rich repeat containing G protein-coupled receptor 5)
- GBE1 (1,4-alpha-glucan branching enzyme 1)
- BCAS3 (BCAS3 microtubule associated cell migration factor)
- PTPRD (protein tyrosine phosphatase receptor type D)
- DPH6 (diphthamine biosynthesis 6)
- STK38L (serine/threonine kinase 38 like)
- NFAT5 (nuclear factor of activated T cells 5)
- INTS6 (integrator complex subunit 6)
- RNF213 (ring finger protein 213)
- RIGI (RNA sensor RIG-I)
- KLHL13 (kelch like family member 13)
- CDH10 (cadherin 10)
- FERMT2 (FERM domain containing kindlin 2)
- FAM107B (family with sequence similarity 107 member B)
- SLITRK6 (SLIT and NTRK like family member 6)
- MYO1E (myosin IE)
- TPST1 (tyrosylprotein sulfotransferase 1)
- HIVEP2 (HIVEP zinc finger 2)
- MAPK10 (mitogen-activated protein kinase 10)
- PLPP1 (phospholipid phosphatase 1)
- MYCN (MYCN proto-oncogene, bHLH transcription factor)
- TCF7L2 (transcription factor 7 like 2)
- GLCCI1 (glucocorticoid induced 1)
- PTPRG (protein tyrosine phosphatase receptor type G)
- PDLIM5 (PDZ and LIM domain 5)
- ATXN1 (ataxin 1)
- N4BP2L2 (NEDD4 binding protein 2 like 2)
- IMMP2L (inner mitochondrial membrane peptidase subunit 2)
- SMYD3 (SET and MYND domain containing 3)
- AUTS2 (activator of transcription and developmental regulator AUTS2)
- LIMA1 (LIM domain and actin binding 1)
- NRIP1 (nuclear receptor interacting protein 1)
- FHIT (fragile histidine triad diadenosine triphosphatase)
- MX2 (MX dynamin like GTPase 2)
- STAT3 (signal transducer and activator of transcription 3)
- TPM1 (tropomyosin 1)
- PBX1 (PBX homeobox 1)
- HOMER1 (homer scaffold protein 1)
- FNDC3A (fibronectin type III domain containing 3A)
- PLCB1 (phospholipase C beta 1)
- NPAS2 (neuronal PAS domain protein 2)
- RAD51B (RAD51 paralog B)
- KDM4C (lysine demethylase 4C)
- EEF1A1 (eukaryotic translation elongation factor 1 alpha 1)
- KCNT2 (potassium sodium-activated channel subfamily T member 2)
- SIK2 (salt inducible kinase 2)
- PABPC1 (poly(A) binding protein cytoplasmic 1)
- NRG1 (neuregulin 1)
- PDE3A (phosphodiesterase 3A)
- ATRX (ATRX chromatin remodeler)
- ZCCHC7 (zinc finger CCHC-type containing 7)
- ANTXR1 (ANTXR cell adhesion molecule 1)
- ARIH1 (ariadne RBR E3 ubiquitin protein ligase 1)
- PLAT (plasminogen activator, tissue type)
- SETBP1 (SET binding protein 1)
- PCDH17 (protocadherin 17)
- NR4A3 (nuclear receptor subfamily 4 group A member 3)
- LPP (LIM domain containing preferred translocation partner in lipoma)
- TIMP2 (TIMP metallopeptidase inhibitor 2)
- AKAP9 (A-kinase anchoring protein 9)
- RET (ret proto-oncogene)
- TENM1 (teneurin transmembrane protein 1)
- AEBP2 (AE binding protein 2)
- BPTF (bromodomain PHD finger transcription factor)
- SDC2 (syndecan 2)
- PLOD2 (procollagen-lysine,2-oxoglutarate 5-dioxygenase 2)
- EXOC4 (exocyst complex component 4)
- DST (dystonin)
- MAGI2 (membrane associated guanylate kinase, WW and PDZ domain containing 2)
- CCNY (cyclin Y)
- CPED1 (cadherin like and PC-esterase domain containing 1)
- TENM4 (teneurin transmembrane protein 4)
- CCDC57 (coiled-coil domain containing 57)
- PLSCR1 (phospholipid scramblase 1)
- ADGRB3 (adhesion G protein-coupled receptor B3)
- ANO6 (anoctamin 6)
- FHL2 (four and a half LIM domains 2)
- KLF7 (KLF transcription factor 7)
- FNBP1 (formin binding protein 1)
- ITPRID2 (ITPR interacting domain containing 2)
- PARP14 (poly(ADP-ribose) polymerase family member 14)
- STAT1 (signal transducer and activator of transcription 1)
- NFKB1 (nuclear factor kappa B subunit 1)
- CD55 (CD55 molecule (Cromer blood group))
- HMGA2 (high mobility group AT-hook 2)
- STXBP4 (syntaxin binding protein 4)
- VPS13B (vacuolar protein sorting 13 homolog B)
- VEGFA (vascular endothelial growth factor A)
- SP100 (SP100 nuclear body protein)
- WDPCP (WD repeat containing planar cell polarity effector)
- DNM3 (dynamin 3)
- ANKS1B (ankyrin repeat and sterile alpha motif domain containing 1B)
- USP34 (ubiquitin specific peptidase 34)
- GREM2 (gremlin 2, DAN family BMP antagonist)

Decreased expression (100):
- IGF2 (insulin like growth factor 2)
- DDX1 (DEAD-box helicase 1)
- GAPDH (glyceraldehyde-3-phosphate dehydrogenase)
- VIM (vimentin)
- PTMA (prothymosin alpha)
- COL1A1 (collagen type I alpha 1 chain)
- COL3A1 (collagen type III alpha 1 chain)
- AKAP12 (A-kinase anchoring protein 12)
- HSPA5 (heat shock protein family A (Hsp70) member 5)
- TRIO (trio Rho guanine nucleotide exchange factor)
- CEMIP (cell migration inducing hyaluronidase 1)
- TPT1 (tumor protein, translationally-controlled 1)
- TOP2A (DNA topoisomerase II alpha)
- PKM (pyruvate kinase M1/2)
- MAP3K2 (mitogen-activated protein kinase kinase kinase 2)
- MAP1B (microtubule associated protein 1B)
- NUCKS1 (nuclear casein kinase and cyclin dependent kinase substrate 1)
- GULP1 (GULP PTB domain containing engulfment adaptor 1)
- FKBP10 (FKBP prolyl isomerase 10)
- ACTG1 (actin gamma 1)
- KDM3A (lysine demethylase 3A)
- SPAG9 (sperm associated antigen 9)
- KPNB1 (karyopherin subunit beta 1)
- SCD (stearoyl-CoA desaturase)
- RPS24 (ribosomal protein S24)
- PALM2AKAP2 (PALM2 and AKAP2 fusion)
- WDR45B (WD repeat domain 45B)
- RPL23 (ribosomal protein L23)
- SOS1 (SOS Ras/Rac guanine nucleotide exchange factor 1)
- TAF1D (TATA-box binding protein associated factor, RNA polymerase I subunit D)
- BMPR2 (bone morphogenetic protein receptor type 2)
- RPS3 (ribosomal protein S3)
- RBPJ (recombination signal binding protein for immunoglobulin kappa J region)
- CADM1 (cell adhesion molecule 1)
- COL18A1 (collagen type XVIII alpha 1 chain)
- EXT1 (exostosin glycosyltransferase 1)
- NAP1L1 (nucleosome assembly protein 1 like 1)
- MARCHF6 (membrane associated ring-CH-type finger 6)
- LSAMP (limbic system associated membrane protein)
- CCND1 (cyclin D1)
- OGA (O-GlcNAcase)
- WSB1 (WD repeat and SOCS box containing 1)
- S100A6 (S100 calcium binding protein A6)
- CANX (calnexin)
- RBMS3 (RNA binding motif single stranded interacting protein 3)
- NPEPPS (aminopeptidase puromycin sensitive)
- RPL38 (ribosomal protein L38)
- RPL19 (ribosomal protein L19)
- GNAS (GNAS complex locus)
- HSP90AB1 (heat shock protein 90 alpha family class B member 1)
- IGFBP5 (insulin like growth factor binding protein 5)
- HSP90B1 (heat shock protein 90 beta family member 1)
- LMNA (lamin A/C)
- TMSB10 (thymosin beta 10)
- SLC38A2 (solute carrier family 38 member 2)
- HMGB2 (high mobility group box 2)
- FOXK2 (forkhead box K2)
- H3-3B (H3.3 histone B)
- USP36 (ubiquitin specific peptidase 36)
- PPP2R2A (protein phosphatase 2 regulatory subunit Balpha)
- AKT3 (AKT serine/threonine kinase 3)
- HIF1A (hypoxia inducible factor 1 subunit alpha)
- VDAC1 (voltage dependent anion channel 1)
- PAN3 (poly(A) specific ribonuclease subunit PAN3)
- EIF1 (eukaryotic translation initiation factor 1)
- H1-0 (H1.0 linker histone)
- MARCKS (myristoylated alanine rich protein kinase C substrate)
- HAND2 (heart and neural crest derivatives expressed 2)
- PACS1 (phosphofurin acidic cluster sorting protein 1)
- NPR2 (natriuretic peptide receptor 2)
- CLINT1 (clathrin interactor 1)
- HNRNPD (heterogeneous nuclear ribonucleoprotein D)
- CLTC (clathrin heavy chain)
- NCOA7 (nuclear receptor coactivator 7)
- SEC24D (SEC24 homolog D, COPII component)
- CEP350 (centrosomal protein 350)
- KLF6 (KLF transcription factor 6)
- SSH2 (slingshot protein phosphatase 2)
- EIF4A1 (eukaryotic translation initiation factor 4A1)
- RHOBTB3 (Rho related BTB domain containing 3)
- ANXA2 (annexin A2)
- NUFIP2 (nuclear FMR1 interacting protein 2)
- PCDH9 (protocadherin 9)
- RSL1D1 (ribosomal L1 domain containing 1)
- SRP72 (signal recognition particle 72)
- PDZRN3 (PDZ domain containing ring finger 3)
- ATP13A3 (ATPase 13A3)
- SLC25A36 (solute carrier family 25 member 36)
- NDRG1 (N-myc downstream regulated 1)
- PTK2 (protein tyrosine kinase 2)
- AOPEP (aminopeptidase O (putative))
- IER3 (immediate early response 3)
- NEK7 (NIMA related kinase 7)
- CDC27 (cell division cycle 27)
- RAD21 (RAD21 cohesin complex component)
- SLC6A6 (solute carrier family 6 member 6)
- SEC31A (SEC31 homolog A, COPII component)
- TMEM123 (transmembrane protein 123)
- ST13 (ST13 Hsp70 interacting protein)
- CCDC47 (coiled-coil domain containing 47)

Gene set: Irinotecan_CHP-212
Irinotecan perturbation in CHP-212 cell line (Tahoe Therapeutics)
